Organism: Homo sapiens
Source: Harmonizome dataset Tahoe Therapeutics Tahoe 100M Perturbation Atlas
Set type: drug perturbation
Association: gene-drug perturbation associations by differential expression of gene following drug perturbation
Measurement: gene expression by RNA-seq

Increased expression (100):
MT2A, ERRFI1, TOP2A, AKAP12, ACTN1, SPTBN1, STAT3, FMNL2, PABPC1, HSPA8, DYNC1H1, FLNB, CRIM1, KTN1, MKI67, VIM, NACA, BNIP3L, CMIP, HDGF, COPA, ELL2, ERO1A, FAM107B, BIRC6,
TAF15, SLC38A2, APP, HSP90AB1, TPX2, RPL3, TPM3, LDHA, DLGAP5, PHF20, TRIO, UBAP2L, MLLT10, SETD5, ASXL1, KIF5B, LPP, ANKRD11, GBE1, TM4SF1, RPS12, COG5, WAC, P4HB, PDLIM5,
LOC102724023, UBASH3B, NUP58, RPS17, MARCHF7, ANLN, IGFBP3, DNAJC5, PYGL, STMN1, RERE, AKAP13, PRRC2C, AKAP10, MBNL1, SET, HMOX1, MTHFD1L, FDPS, PTMA, FERMT2, NUSAP1, YY1, ARIH1, RFWD3,
KIF23, ARL6IP1, YBX1, PAWR, RPS4X, VEZT, CXCL8, NPM1, SNX14, CUX1, ECT2, CCT5, SEPTIN7, AP2B1, EXT1, THOC2, NOP58, ITSN1, RASSF8, IGF2, ERBIN, UBE2C, SNRNP200, ITCH, STC2

Decreased expression (100):
- TMSB10 (thymosin beta 10)
- ROBO2 (roundabout guidance receptor 2)
- FTL (ferritin light chain)
- FTH1 (ferritin heavy chain 1)
- PDE4D (phosphodiesterase 4D)
- RPLP1 (ribosomal protein lateral stalk subunit P1)
- HSPA5 (heat shock protein family A (Hsp70) member 5)
- TXNRD1 (thioredoxin reductase 1)
- PM20D1 (peptidase M20 domain containing 1)
- RPL35A (ribosomal protein L35a)
- EGR1 (early growth response 1)
- HSP90AA1 (heat shock protein 90 alpha family class A member 1)
- RPS19 (ribosomal protein S19)
- BICC1 (BicC family RNA binding protein 1)
- IMMP2L (inner mitochondrial membrane peptidase subunit 2)
- TPT1 (tumor protein, translationally-controlled 1)
- RPS21 (ribosomal protein S21)
- TFPI2 (tissue factor pathway inhibitor 2)
- PFN1 (profilin 1)
- IER3 (immediate early response 3)
- HMGA1 (high mobility group AT-hook 1)
- THSD4 (thrombospondin type 1 domain containing 4)
- SLC38A1 (solute carrier family 38 member 1)
- FGB (fibrinogen beta chain)
- USP3 (ubiquitin specific peptidase 3)
- GLIS3 (GLIS family zinc finger 3)
- ITGB1 (integrin subunit beta 1)
- SOD2 (superoxide dismutase 2)
- IFIT2 (interferon induced protein with tetratricopeptide repeats 2)
- RPL31 (ribosomal protein L31)
- WWOX (WW domain containing oxidoreductase)
- EFNA5 (ephrin A5)
- CAMKMT (calmodulin-lysine N-methyltransferase)
- RPS23 (ribosomal protein S23)
- NAMPT (nicotinamide phosphoribosyltransferase)
- RPL13A (ribosomal protein L13a)
- RPLP0 (ribosomal protein lateral stalk subunit P0)
- GOLM2 (golgi membrane protein 2)
- ATP5F1E (ATP synthase F1 subunit epsilon)
- DST (dystonin)
- HSP90B1 (heat shock protein 90 beta family member 1)
- RTN4 (reticulon 4)
- ZFAND3 (zinc finger AN1-type containing 3)
- DOCK4 (dedicator of cytokinesis 4)
- CYP1B1 (cytochrome P450 family 1 subfamily B member 1)
- RPS20 (ribosomal protein S20)
- DDX17 (DEAD-box helicase 17)
- EDIL3 (EGF like and discoidin domains 3)
- DDX5 (DEAD-box helicase 5)
- SF3B2 (splicing factor 3b subunit 2)
- METAP2 (methionyl aminopeptidase 2)
- FOS (Fos proto-oncogene, AP-1 transcription factor subunit)
- NEGR1 (neuronal growth regulator 1)
- POTEF (POTE ankyrin domain family member F)
- TIMP1 (TIMP metallopeptidase inhibitor 1)
- JAK1 (Janus kinase 1)
- PRKN (parkin RBR E3 ubiquitin protein ligase)
- NTN4 (netrin 4)
- RPL11 (ribosomal protein L11)
- RAB7A (RAB7A, member RAS oncogene family)
- PTP4A1 (protein tyrosine phosphatase 4A1)
- NFKBIA (NFKB inhibitor alpha)
- ZNF292 (zinc finger protein 292)
- ANKRD12 (ankyrin repeat domain 12)
- MAML3 (mastermind like transcriptional coactivator 3)
- SRSF7 (serine and arginine rich splicing factor 7)
- ZSWIM6 (zinc finger SWIM-type containing 6)
- BMP5 (bone morphogenetic protein 5)
- RIGI (RNA sensor RIG-I)
- SMYD3 (SET and MYND domain containing 3)
- SVIL (supervillin)
- NAV3 (neuron navigator 3)
- RPL19 (ribosomal protein L19)
- RPS29 (ribosomal protein S29)
- NFKBIZ (NFKB inhibitor zeta)
- ITFG1 (integrin alpha FG-GAP repeat containing 1)
- B2M (beta-2-microglobulin)
- FGG (fibrinogen gamma chain)
- ZBTB20 (zinc finger and BTB domain containing 20)
- SLC7A11 (solute carrier family 7 member 11)
- HMGB1 (high mobility group box 1)
- OSBPL9 (oxysterol binding protein like 9)
- GABARAPL2 (GABA type A receptor associated protein like 2)
- OSMR (oncostatin M receptor)
- LRMDA (leucine rich melanocyte differentiation associated)
- COTL1 (coactosin like F-actin binding protein 1)
- YWHAZ (tyrosine 3-monooxygenase/tryptophan 5-monooxygenase activation protein zeta)
- S100A11 (S100 calcium binding protein A11)
- RPS16 (ribosomal protein S16)
- RB1CC1 (RB1 inducible coiled-coil 1)
- RPL34 (ribosomal protein L34)
- RPS24 (ribosomal protein S24)
- OLA1 (Obg like ATPase 1)
- LRBA (LPS responsive beige-like anchor protein)
- CYP24A1 (cytochrome P450 family 24 subfamily A member 1)
- ZC3HAV1 (zinc finger CCCH-type containing, antiviral 1)
- GRAMD1B (GRAM domain containing 1B)
- GLS2 (glutaminase 2)
- PARD3B (par-3 family cell polarity regulator beta)
- ANXA2 (annexin A2)

Gene set: Malotilate_NCI-H2030
Malotilate perturbation in NCI-H2030 cell line (Tahoe Therapeutics)
